CRCGN015_MCF10A.WT.HP_24H:L15
Homo sapiens, Harmonizome dataset Carcinogenome Chemical Perturbation Carcinogenicity Signatures

etodolac 11.09 um perturbation at 24 h in MCF10A.WT.HP (Carcinogenome)

Set type: small molecule perturbation
Association: gene-small molecule perturbation associations by differential expression of gene following small molecule perturbation
Measurement: gene expression by L1000 assay

Increased expression (13):
- PEX11A (peroxisomal biogenesis factor 11 alpha)
- SYNGAP1 (synaptic Ras GTPase activating protein 1)
- GNAI1 (G protein subunit alpha i1)
- SPAG4 (sperm associated antigen 4)
- FAM20B (FAM20B glycosaminoglycan xylosylkinase)
- KLHL21 (kelch like family member 21)
- WFS1 (wolframin ER transmembrane glycoprotein)
- CXCR4 (C-X-C motif chemokine receptor 4)
- ACAA1 (acetyl-CoA acyltransferase 1)
- HBA1 (hemoglobin subunit alpha 1)
- FZD7 (frizzled class receptor 7)
- CTR9 (CTR9 component of Paf1/RNA polymerase II complex)
- PRKCH (protein kinase C eta)

Decreased expression (18):
DIPK1A, CNDP2, CDC25B, NLRP4, HMG20B, HSPA8, DYNLT3, NUP85, CHMP4B, CD58, KIF20A, BPHL, GDF15, G3BP1, TENT4A, MTERF3, WDR46, BASP1
